# Artemether_SW 1271

Organism: Homo sapiens
Source: Harmonizome dataset Tahoe Therapeutics Tahoe 100M Perturbation Atlas
Set type: drug perturbation
Association: gene-drug perturbation associations by differential expression of gene following drug perturbation
Measurement: gene expression by RNA-seq

Artemether perturbation in SW 1271 cell line (Tahoe Therapeutics)

Increased expression (100):
- TOP2A (DNA topoisomerase II alpha)
- MYH9 (myosin heavy chain 9)
- HSP90AB1 (heat shock protein 90 alpha family class B member 1)
- YBX3 (Y-box binding protein 3)
- ERO1A (endoplasmic reticulum oxidoreductase 1 alpha)
- FNDC3B (fibronectin type III domain containing 3B)
- GOLGA4 (golgin A4)
- PABPC1 (poly(A) binding protein cytoplasmic 1)
- SLC2A3 (solute carrier family 2 member 3)
- PTMA (prothymosin alpha)
- BASP1 (brain abundant membrane attached signal protein 1)
- CENPF (centromere protein F)
- MBNL2 (muscleblind like splicing regulator 2)
- HNRNPU (heterogeneous nuclear ribonucleoprotein U)
- HILPDA (hypoxia inducible lipid droplet associated)
- BIRC3 (baculoviral IAP repeat containing 3)
- HIVEP2 (HIVEP zinc finger 2)
- RNF145 (ring finger protein 145)
- CSNK1A1 (casein kinase 1 alpha 1)
- EIF1 (eukaryotic translation initiation factor 1)
- MSN (moesin)
- SPTBN1 (spectrin beta, non-erythrocytic 1)
- MACF1 (microtubule actin crosslinking factor 1)
- ESYT2 (extended synaptotagmin 2)
- PALM2AKAP2 (PALM2 and AKAP2 fusion)
- WAC (WW domain containing adaptor with coiled-coil)
- ECT2 (epithelial cell transforming 2)
- P4HA1 (prolyl 4-hydroxylase subunit alpha 1)
- SET (SET nuclear proto-oncogene)
- ENO1 (enolase 1)
- RTN4 (reticulon 4)
- VIM (vimentin)
- LDHA (lactate dehydrogenase A)
- PYGL (glycogen phosphorylase L)
- UACA (uveal autoantigen with coiled-coil domains and ankyrin repeats)
- CTNNA1 (catenin alpha 1)
- KMT2C (lysine methyltransferase 2C)
- MATR3 (matrin 3)
- ERRFI1 (ERBB receptor feedback inhibitor 1)
- GOLGA2 (golgin A2)
- PUM2 (pumilio RNA binding family member 2)
- PBX3 (PBX homeobox 3)
- SLC4A7 (solute carrier family 4 member 7)
- TMF1 (TATA element modulatory factor 1)
- BZW1 (basic leucine zipper and W2 domains 1)
- ANXA1 (annexin A1)
- DST (dystonin)
- GPBP1 (GC-rich promoter binding protein 1)
- AKAP13 (A-kinase anchoring protein 13)
- TM4SF1 (transmembrane 4 L six family member 1)
- SREK1 (splicing regulatory glutamic acid and lysine rich protein 1)
- CALU (calumenin)
- LOC112694756 (uncharaterized LOC112694756)
- AGAP1 (ArfGAP with GTPase domain, ankyrin repeat and PH domain 1)
- GOLGB1 (golgin B1)
- MKI67 (marker of proliferation Ki-67)
- EEF1A1 (eukaryotic translation elongation factor 1 alpha 1)
- RBM25 (RNA binding motif protein 25)
- NPM1 (nucleophosmin 1)
- POTEF (POTE ankyrin domain family member F)
- DOCK4 (dedicator of cytokinesis 4)
- ATXN1 (ataxin 1)
- RSF1 (remodeling and spacing factor 1)
- TRIO (trio Rho guanine nucleotide exchange factor)
- SPAG9 (sperm associated antigen 9)
- PGK1 (phosphoglycerate kinase 1)
- ARID2 (AT-rich interaction domain 2)
- XPO1 (exportin 1)
- HERC4 (HECT and RLD domain containing E3 ubiquitin protein ligase 4)
- ATP13A3 (ATPase 13A3)
- ARHGAP21 (Rho GTPase activating protein 21)
- FLNB (filamin B)
- CEP295 (centrosomal protein 295)
- KTN1 (kinectin 1)
- PITPNC1 (phosphatidylinositol transfer protein cytoplasmic 1)
- GLG1 (golgi glycoprotein 1)
- CENPE (centromere protein E)
- EIF4G1 (eukaryotic translation initiation factor 4 gamma 1)
- NFAT5 (nuclear factor of activated T cells 5)
- FOS (Fos proto-oncogene, AP-1 transcription factor subunit)
- KDM2A (lysine demethylase 2A)
- CKAP5 (cytoskeleton associated protein 5)
- HSPA8 (heat shock protein family A (Hsp70) member 8)
- MARK3 (microtubule affinity regulating kinase 3)
- ARHGAP12 (Rho GTPase activating protein 12)
- DIAPH1 (diaphanous related formin 1)
- NUP58 (nucleoporin 58)
- TRA2A (transformer 2 alpha homolog)
- ACTN1 (actinin alpha 1)
- UBE3A (ubiquitin protein ligase E3A)
- DSCAM (DS cell adhesion molecule)
- SEC31A (SEC31 homolog A, COPII component)
- PER1 (period circadian regulator 1)
- CHD1 (chromodomain helicase DNA binding protein 1)
- QKI (QKI, KH domain containing RNA binding)
- FXR1 (FMR1 autosomal homolog 1)
- BNIP3L (BCL2 interacting protein 3 like)
- YAP1 (Yes1 associated transcriptional regulator)
- AKAP12 (A-kinase anchoring protein 12)
- RICTOR (RPTOR independent companion of MTOR complex 2)

Decreased expression (100):
TPT1, TMSB10, IMMP2L, RPL35A, SMYD3, RAD51B, MBD5, ZC3HAV1, TGFBR2, RPLP1, RPS8, OSMR, FBXL2, OASL, IFIT2, RPL36, PRH1, IFIT3, IER3, NCEH1, RPL23, LRRC49, IFIH1, AOPEP, RPS20,
RPS13, NIPBL, ZCCHC7, IFITM3, GAPDH, PARD3, RPL19, RPL37, TBL1X, RPL12, RPLP2, PNRC1, RPL31, H3-3B, RPS21, GBE1, RNF213, FAM53C, S100A10, SEMA4B, CCDC91, FKBP10, WSB1, BTBD9, RPS24,
NFKBIZ, TLK1, TP53, RPL11, GNAS, RANBP17, TAF1D, RPS15, RORA, ANKS1B, SLC41A2, EGR1, RIGI, SEMA3C, FTL, ZC3H12B, RPL27A, ERCC8, PPP2CA, ETV6, MON2, HMGA2, SIPA1L3, CDC50A, STXBP1,
ARHGEF28, RPL30, RAB1A, PPFIA1, RPL38, PMEPA1, SEC22A, ASNS, SERPINE1, IGF1R, ISG20, ENOSF1, AKAP8L, E2F3, ZXDC, CCND1, JPT1, USP12, RPS28, RALGAPB, RPL28, PARK7, FBXL7, CCNH, CDK12
